Organism: Homo sapiens
Source: Enrichr library LINCS L1000 Chem Pert Consensus Sigs
Set type: genes differentially expressed after treatment with a drug or compound
Resource: https://maayanlab.cloud/sigcom-lincs/#/Download

Up-regulated or higher (246):
ABCA5, ADGRG6, ADGRL2, ADIRF, AHNAK, AKAP12, ALDH1A3, ALDOB, AMIGO2, ANXA1, ANXA3, AP2B1, APOD, APOLD1, AREG, ARMCX2, ASCL1, ASNS, ATP5MC2, BASP1, BEX1, BHLHE41, BST2, C1QTNF3, CACNA1A,
CBS, CCL18, CCND2, CCNG2, CD52, CDC16, CDH1, CDK14, CDKN1B, CEP112, CFD, CHAC1, CHIC2, CHMP2A, CIAPIN1, CIRBP, COL11A1, COMP, CPS1, CRCT1, CREBL2, CRIP1, CRISPLD2, CRYBG1, CSRP1,
CTSK, CYP51A1, DACT1, DAPK1, DDIT4, DDX3Y, DHRS2, DPH5, ECHDC3, EEF1D, EIF1AY, EIF3F, EIF3M, EIF4B, EIF4EBP1, EIF5A, ELF3, ELK3, EPCAM, EZR, FAM162A, FASN, FBN2, FKBP11, FKBP1B,
FPGS, FST, FXR1, GAB2, GAS1, GJA1, GLS, GOLGA8A, GPX2, GRP, HERPUD1, HMGCS1, HOMER1, HS3ST2, ICA1, IL1B, IL33R, IMPDH2, JPT1, KCNJ16, KCTD12, KDM5D, KIAA0753, KIF1A, KLK10,
KLK11, KLK12, KLK6, KLK7, KRT18, KRT19, KRT7, KRT8, KYAT3, L1TD1, LACTB2, LGALS4, LTA4H, LXN, LY96, LYN, LYPD1, MAGEA3, MAGED2, MAP2K5, MARCKS, MCUB, MDFIC, MICAL2, MNAT1,
MRPS16, MRPS30, MRPS33, MSMO1, MTHFD2, MYH10, MYH11, MZB1, NAP1L1, NEBL, NNMT, NPIPB3, NPY1R, NR2F6, NTS, NUP85, OGA, PABPC4, PAN2, PBX1, PDGFRA, PFDN5, PGLS, PHGDH, PJA1,
PLAAT3, PLBD1, PLEKHJ1, PNMA2, PON2, PPP1R3C, PRKD1, PRSS3, PSAT1, PSCA, PTGIS, PTPRE, PYCARD, RAB11FIP1, RAB15, RAB38, RARRES2, RBP4, REG1A, RHBDF2, RHOBTB1, ROBO1, RPS4Y1, RRS1, RSL24D1,
SCD, SCD5, SCNN1A, SCRN1, SCUBE2, SHMT2, SKAP2, SLC16A5, SLC17A3, SLC38A1, SPATS2L, SPINK1, SPINT2, SPON1, SPRR3, SRPX2, SSH3, SSR4, SST, STX8, STXBP2, SUPT3H, SYT1, TACSTD2, TBC1D16,
TCTN2, TESC, TFF1, TFPI, TFPI2, THBS2, THBS3, TM4SF1, TM4SF4, TMEM100, TMEM134, TMEM176A, TMEM267, TMPRSS11E, TMT1A, TNNT1, TOM1L1, TOX, TP53I3, TPM2, TRAF4, TRIM29, TRIT1, TSC22D3, TSPAN8,
ULK2, UPK3B, UPP1, USP9Y, VCAN, VCL, VDAC1, WASHC4, WFDC1, WLS, WWC1, XBP1, XPOT, ZC2HC1A, ZCCHC24, ZFAND1, ZFC3H1, ZNF185, ZNF532, ZNF589, ZSCAN18

Down-regulated or lower (246):
ACO2, ACSL5, ACTN4, ADCY9, ADGRA3, ADM, ADRM1, AKT1, ANGPT1, ANKRD10, APLP2, APMAP, APOBEC3B, ATXN1, AZU1, BAG3, BID, C4BPA, CA2, CALML5, CAPZB, CASP7, CAV1, CBX1, CCDC86,
CCL19, CCL20, CCL5, CD164, CD1E, CD44, CD74, CDC20, CDC25B, CEACAM1, CES1, CHI3L1, CHI3L2, CHORDC1, CHST2, CKB, CLCA4, CLP1, CLU, CNN3, CNPY3, CNR1, COL15A1, COL4A2, COL6A3,
CP, CPM, CST3, CTSA, CXCL1, CXCL10, CXCL9, CYB5R3, CYB5R4, DBP, DIO1, DKK1, DLC1, DLX5, DNAJA1, DST, EFHD1, EIF4G1, ELANE, ENDOD1, EPHX1, EPS8, ERBIN, EXT1, FASTKD5,
FBXO28, FGFR4, FOXO1, FUCA1, FYB1, FZD7, GABRP, GBE1, GBP1, GCLC, GEM, GLG1, GLRX, GNA11, GNA14, GPER1, GPR183, GRIA2, GSN, GTSE1, HBD, HERC5, HIC2, HLA-B, HLA-C,
HLA-DRB1, HLA-E, HSPA8, HSPB8, IDO1, IFI44, IFI44L, IFIT1, IL6R, INPP5A, ISG15, ITGA4, ITGA6, ITPRID2, JAG1, KAZN, KIF20A, KLHL21, KRT15, KYNU, LAMP3, LAP3, LGALS3, LMO2, LPAR1,
LPXN, LTF, LY6E, LY75, LYST, MAB21L1, MAGEB2, MARCKSL1, MEA1, MED6, MFAP3L, MFHAS1, MICB, MIEF1, MMP9, MSX1, MTUS1, MUC5B, MX1, NAPA, NCSTN, NDRG1, NELL2, NFE2L2, NID1,
NQO1, NREP, NSFL1C, OBSL1, ORM1, P4HB, PACSIN2, PDLIM3, PDP1, PEA15, PGAM1, PIK3R1, PLEKHA1, PLIN2, PLIN3, PLOD1, PMP22, PPM1H, PPP4R3A, PRDX1, PRDX2, PROM1, PRPF3, PRTN3, PSMB3,
PSMB9, PSMD2, PUDP, RAI14, RCAN1, RCAN2, REEP1, RGCC, RNASE2, RPN2, RTN2, S100A9, SCG2, SCGB1D2, SCGB2A1, SDC2, SDF4, SELENBP1, SHOX2, SHQ1, SHROOM2, SLBP, SLC25A13, SLC26A2, SLC2A1,
SLC9D1, SNRPB, SNTB1, SNTB2, SORBS2, SPARCL1, SPEN, SRC, ST13, STAP1, STEAP3, STIMATE, STK17A, STUB1, TCN1, TCTA, TENT5A, TEX10, TGFBR3, TIPARP, TMEM123, TMEM14A, TMEM158, TMEM255A, TNC,
TNFRSF25, TNFSF10, TPPP3, TPX2, TRIM2, TSPAN7, TXNL4B, UBE2A, UBE2Q1, UBR2, VASP, VPS72, VWA1, WDR1, WFDC2, WNT5A, XRCC6, ZDHHC6, ZIC1, ZNF124, ZNF281

Set: STK-661558
